# BRD-K96218803

Organism: Homo sapiens
Source: Harmonizome dataset LINCS L1000 CMAP Chemical Perturbation Consensus Signatures
Set type: small molecule perturbation
Association: gene-small molecule associations by differential expression of gene following small molecule perturbation
Measurement: gene expression by L1000 assay

Increased expression (330):
ZNF549, RAPGEF5, SLC17A1, KLHL4, TAS2R9, GIPC2, TAS2R4, ACE2, UGT2A3, MYH8, CYP19A1, DENND2A, MYH15, TAS2R16, PHF24, GRAP, PSIP1, WDR7, SPRY4, GATA6, LARS1, BOK, TRAF3IP3, CNGA3, PPP1R14D,
SLC7A9, UBE2J1, CHRNA1, EML1, INTS13, NR5A1, RIC8B, TNNT2, WRNIP1, MTNR1A, DRD4, TNFRSF17, STAT1, ART4, POLR3G, TSPAN2, SSTR1, TEK, RBMY2FP, OLFML2A, DNAJC28, CHODL, DNAH9, MOS, PCDHGC3,
MIA2, TES, DPP4, HSPA12A, ZNF695, MYCT1, MTUS2, OR2J3, KDR, TAAR3P, NR5A2, MYOG, CHP2, SCN11A, FXN, PAIP1, AJAP1, NAT2, SAP30L, OTOR, PLS3, GNRH1, CCNA1, CAPRIN2, GLRA1,
CDKN2A, QPCTL, RCBTB2, TRPC3, USP6NL, FST, SNX24, ITGB1BP2, MYF5, CHST7, LOC100130331, FBXW2, DPPA4, DCHS1, PSG9, CDYL, BRD7P3, PCDHA6, DRD3, CDKL1, SLC47A1, NPR3, SKIC3, GSTA3, TIMM44,
NARS1, NOS2, SLC28A2, PRDM14, PACC1, CLEC1A, FUBP3, MINDY3, SEPTIN2, PRDM11, GALR3, KCMF1, CD160, NECTIN3, SMC5, HOXA4, EPB41, TXK, EDNRB, SMIM7, RAB33B, FOXH1, TSPAN12, ZCCHC4, USP32,
IFNA6, OR6A2, ACKR2, ZNF41, RABIF, FOXD3, USP48, KCNK12, CMKLR2, MINDY2, SEPTIN10, ZBED4, ADGRL2, FBXO28, URB2, RGSL1, NAT8B, UNC93A, CUBN, RAPGEF4, ADH6, ATP1B4, ST6GALNAC5, ABCB9, SSTR3,
CCKBR, PPIP5K2, ENTPD5, MPZ, LY6G6C, SULT1E1, SCN4A, ZBTB7A, NDRG4, NDUFAF7, ZNF271P, FCGR3B, CUL3, GP6, ESR2, SETD3, EIF2D, KLF13, RXRG, IFNA8, LDHAL6B, FGL2, FKRP, ATP11B, ACSS3,
GNG12, TMEM158, ZBTB38, MUC7, HHLA2, MIEF1, HOXA2, ABCB1, ALAD, CHD1, SLC22A2, CLK4, CRHBP, GNLY, HSD3B2, INSRR, FSTL1, TAAR2, ST8SIA3, ABHD6, GABRR2, APC, TGFB1I1, BPTF, MYBPC2,
AGPAT5, GPR176, SYN3, PLK2, ENOX1, DGCR5, ACYP1, FETUB, ZNF250, CDC14A, MZB1, MAP4K5, LDB2, ICE1, SMIM2, FZD4, RNF130, PTGDR2, EXTL1, FRMPD1, ITGA4, AZGP1P1, ADAMTS7, SCO2, FUT8,
MBNL3, DSC1, AMACR, ADGRL4, SEC14L4, MYH3, LRIT1, EPB41L4B, CRYGC, CDC42BPA, IL18R1, HP1BP3, PPP2R5E, ZMIZ1, PSORS1C1, LCP2, BCAT1, ARPP21, TAS2R7, PLCE1, ICAM4, ANKRD28, GJD2, PPP2R2B, IL9,
AGAP1, IL36G, SCN7A, IFI27, CHRM5, NOL11, CSDC2, SOX3, PPP4R2, WRN, NR1H2, CBLL1, ROCK2, PRKCQ, H2AZ1, CCDC47, ALDH1B1, SAMHD1, VCAM1, CPA4, ZFAND5, DCC, C3orf36, HTR4, MMRN1,
UPF2, ELF2, CBX2, PALMD, ACLY, EFCC1, SLC17A4, OR2S2, SNHG3, RYR3, UCN, HOXA6, CYTH4, SCARF1, HEPH, GPATCH2L, BNC2, HAO2, SLC22A11, SATB2, ECHDC2, USP25, SLC12A2, MCAM, LRAT,
SPATS2, DIS3, GRB10, OTUD4, PPP2CA, TBC1D31, FBXW10B, MAGEA4, GPR4, RAD17, ATP5F1A, CYP7A1, CHRM3, KRTAP4-7, JCAD, TBCA, TRPC4, IMPG1, CYP11A1, G6PC2, ABCG2, APOBEC2, YARS2, HNF4G, PTK2,
ZFX, FBXW11, AUNIP, PAX4, WT1-AS

Decreased expression (234):
FKBP4, NIT1, MYOM1, CCT6A, GORASP1, MIR124-1HG, AIP, EXOSC7, AP1G2, HS3ST1, SCMH1, KIF5C, TIMM17B, POLDIP2, OMG, ASMTL-AS1, ATP12A, KIAA0319, CBFA2T2, FGGY, PHF8, ICA1, CFD, ADCY2, FGD1,
PSMB4, CSN1S1, CIB1, CCDC92, PSCA, PLXNB1, UTY, COPZ2, ATP6V1F, POU6F1, ASCC1, CKMT2, CIRBP, PLP2, NDUFB2-AS1, B4GALNT1, PPP1CA, TCEA2, CUTC, WBP1L, NINJ1, CCNO, PQBP1, YIPF2, GMIP,
GBP2, RNF141, ADCY8, JMJD7, IFNB1, PARP3, C14orf93, NDUFB11, CLTA, MR1, HGSNAT, COASY, HAUS4, KIF25, CHCHD2, SS18L2, CCT6B, ARF5, PLPPR1, SKI, ZDHHC4, VAPB, CPD, MUC5AC, LSM6,
CD83, MASP1, COX7A1, PRR13, NXF2, ELSPBP1, BAZ1B, SLC16A6, OPCML, LPAR2, STUM, TCIRG1, ATP6V1H, TSPAN1, NFU1, CFH, BARX2, IQCE, CCS, TRPC4AP, TNFRSF1B, SYNDIG1, CFAP69, F5, ALOX15,
ZNF282, ALOX5, TMEM134, TBC1D5, SLC25A30, MYH11, DDX56, LMF1, ANXA11, BAZ1A, SLC35C1, NIPSNAP1, CEP250, GPRC5B, GPR17, POLR2H, C1QL1, EIF2B5, RPA2, DYNLRB1, SNF8, RALY, TMBIM1, ELF3, STYXL1,
HIPK2, RPL34, PAQR4, GFUS, PCCA, KAT8, TNFSF14, PYGO1, SSH3, B4GAT1, LCMT1, LOX, USP11, AEBP1, NUDC, LRRC61, AFTPH, ZNF467, ASIC4, MAD2L1BP, LRBA, ELN, ZPR1, DCTPP1, SLC35A2,
NSG2, ETFB, CHMP6, GNL1, PEF1, POLD2, ERCC1, DHX8, NOS1AP, CD52, ENTPD3, SEMA4F, STX4, NFIX, ARNT, COL11A2, HLA-DRB6, TRAK1, TBC1D16, GSTM3, CIAO2B, ASPH, PDXK, APMAP, OLIG2,
KRT15, POMZP3, STAMBP, TSR2, TRANK1, TIMP4, GDI2, EYA1, RNF121, ZNF821, TNFRSF9, NSFL1C, APH1B, NADK, MRTFB, MKS1, ORMDL2, CDS2, PLA2G2A, TUT1, PFDN2, HNRNPDL, PDGFC, DPP3, AP1B1,
ADAM28, CLUL1, PEX19, FUZ, PARL, IFT46, DPT, PLA1A, ATOSB, MS4A5, GDAP1L1, BCL7B, PTGIR, CLCN6, MDK, AGO4, ATAT1, RBM23, HSPB7, IL1R1, RAB11FIP1, SLC37A1, PRAME, GALNT11, PLCB2,
NRN1, F3, KAT5, ACVR1, DAXX, SF3B2, LRP1, RWDD2B, GPKOW
